CPC004 PC3 24H-cyclosporine-10.0
Homo sapiens, Enrichr library LINCS L1000 Chem Pert

Set type: genes differentially expressed after treatment with a drug or compound
Resource: https://clue.io/

Up-regulated or higher (72):
HAVCR1, DTX2, WSB2, CCL25, RPA1, ABI2, JUN, DBI, TRPM3, MPZL1, C2CD5, CLCNKB, ATXN2L, KDM4B, ATP1B1, INTS9, DICER1, CEP76, RREB1, ACOX3, CYP2E1, CREB1, CRBN, TCP11L1, KCNK5,
SLC27A3, ATXN1, YIPF1, BAG3, PKLR, CDH3, JMJD7, ATP11B, MVB12B, CLN8, TJAP1, DTNA, L1CAM, CTSL, SNCA, NPEPL1, NRIP3, CDHR1, DRD2, PGAM1, PPP1R14B, RBM15B, ADH5, CMAS, REEP4,
C5, DDX4, TAPBPL, TBC1D1, TM4SF1, PLCE1, IL16, ACSF2, IGHM, MAIP1, CALU, GYS1, MSX1, NR3C1, GRID2, ARID5A, EPN2, XK, DNMT1, ASRGL1, SYNRG, CPD

Down-regulated or lower (19):
- ADGRB3 (adhesion G protein-coupled receptor B3)
- AKR1C1 (aldo-keto reductase family 1 member C1)
- ALDH6A1 (aldehyde dehydrogenase 6 family member A1)
- ANXA5 (annexin A5)
- APOA1 (apolipoprotein A1)
- ARHGAP15 (Rho GTPase activating protein 15)
- ASGR2 (asialoglycoprotein receptor 2)
- BLCAP (BLCAP apoptosis inducing factor)
- BTC (betacellulin)
- CACNA1I (calcium voltage-gated channel subunit alpha1 I)
- CHMP6 (charged multivesicular body protein 6)
- CLDN7 (claudin 7)
- DAXX (death domain associated protein)
- ERG (ETS transcription factor ERG)
- ESS2 (ess-2 spliceosome associated protein)
- FERMT2 (FERM domain containing kindlin 2)
- FGA (fibrinogen alpha chain)
- HMGCS1 (3-hydroxy-3-methylglutaryl-CoA synthase 1)
- STAT5B (signal transducer and activator of transcription 5B)
